# CPC006 SKM1 6H-rg 108-80.0

Organism: Homo sapiens
Source: Enrichr library LINCS L1000 Chem Pert
Set type: genes differentially expressed after treatment with a drug or compound
Resource: https://clue.io/

Up-regulated or higher (75):
ABR, ID4, ABCD3, BTF3P11, GMFB, HOOK2, DTX2, PMP22, DNMT1, CALU, CHAC1, NOX4, ACLY, CCND2, KCNQ2, WASHC3, IL16, IDUA, ITGBL1, IFT122, CAP2, ERC2-IT1, FOXI1, UBR7, NPBWR2,
CEP76, EPHX2, GPATCH1, MPZL1, TXNRD1, KDM4B, AMDHD2, NOS2, EPS8, YME1L1, PHKA1, HFE, IFNGR1, AKAP13, ABCA6, PARM1, GRK6, GFUS, FDFT1, ITPK1, ID3, SNHG20, SMYD3, TAFAZZIN, HLA-DOA,
RELB, TCP11L1, AASS, MLEC, BRD3OS, ETS1, INTS9, ACD, ARFGAP1, MYDGF, ZNF493, KCNMA1, HTR5A, OLFML2B, USP15, CPD, TBC1D1, PRR5, KCNK5, FBXO7, ACAA2, SFRP1, MYCBP2, CUL9, KDM5B

Down-regulated or lower (78):
- TMEM267 (transmembrane protein 267)
- TMEM109 (transmembrane protein 109)
- PODNL1 (podocan like 1)
- AGL (amylo-alpha-1,6-glucosidase and 4-alpha-glucanotransferase)
- DDX19A (DEAD-box helicase 19A)
- ADAMTS7 (ADAM metallopeptidase with thrombospondin type 1 motif 7)
- PRKACA (protein kinase cAMP-activated catalytic subunit alpha)
- EPHA3 (EPH receptor A3)
- CCDC81 (coiled-coil domain containing 81)
- ARHGAP35 (Rho GTPase activating protein 35)
- DENND3 (DENN domain containing 3)
- NOP14-AS1 (NOP14 antisense RNA 1)
- PPP2R3C (protein phosphatase 2 regulatory subunit B''gamma)
- CD8B (CD8 subunit beta)
- CDK17 (cyclin dependent kinase 17)
- GREM2 (gremlin 2, DAN family BMP antagonist)
- ACADL (acyl-CoA dehydrogenase long chain)
- OPLAH (5-oxoprolinase, ATP-hydrolysing)
- ATF7IP (activating transcription factor 7 interacting protein)
- ADSS2 (adenylosuccinate synthase 2)
- AGAP2 (ArfGAP with GTPase domain, ankyrin repeat and PH domain 2)
- ABCD1 (ATP binding cassette subfamily D member 1)
- PYCR1 (pyrroline-5-carboxylate reductase 1)
- CPNE6 (copine 6)
- IPO13 (importin 13)
- CD7 (CD7 molecule)
- ATXN7L1 (ataxin 7 like 1)
- IFNA2 (interferon alpha 2)
- TNFRSF4 (TNF receptor superfamily member 4)
- ZNF821 (zinc finger protein 821)
- HFE (homeostatic iron regulator)
- GRK3 (G protein-coupled receptor kinase 3)
- HADHB (hydroxyacyl-CoA dehydrogenase trifunctional multienzyme complex subunit beta)
- C6orf47 (chromosome 6 open reading frame 47)
- ASMT (acetylserotonin O-methyltransferase)
- BCAT1 (branched chain amino acid transaminase 1)
- CALM1 (calmodulin 1)
- ATP5MJ (ATP synthase membrane subunit j)
- ABCC3 (ATP binding cassette subfamily C member 3)
- ADCY2 (adenylate cyclase 2)
- ARID3B (AT-rich interaction domain 3B)
- FOXG1 (forkhead box G1)
- RETREG2 (reticulophagy regulator family member 2)
- ATP2A3 (ATPase sarcoplasmic/endoplasmic reticulum Ca2+ transporting 3)
- BTD (biotinidase)
- CDH2 (cadherin 2)
- HTRA1 (HtrA serine peptidase 1)
- AKR1C1 (aldo-keto reductase family 1 member C1)
- NTRK2 (neurotrophic receptor tyrosine kinase 2)
- SOX11 (SRY-box transcription factor 11)
- ABCG4 (ATP binding cassette subfamily G member 4)
- ANKRD26 (ankyrin repeat domain 26)
- ADAM20 (ADAM metallopeptidase domain 20)
- CALU (calumenin)
- REX1BD (required for excision 1-B domain containing)
- CD27 (CD27 molecule)
- GRK5 (G protein-coupled receptor kinase 5)
- GRM1 (glutamate metabotropic receptor 1)
- BCLAF1 (BCL2 associated transcription factor 1)
- PIN1 (peptidylprolyl cis/trans isomerase, NIMA-interacting 1)
- CYP3A43 (cytochrome P450 family 3 subfamily A member 43)
- SMARCA4 (SWI/SNF related BAF chromatin remodeling complex subunit ATPase 4)
- FBXO38 (F-box protein 38)
- ABCG1 (ATP binding cassette subfamily G member 1)
- DDX60 (DExD/H-box helicase 60)
- EXOC6B (exocyst complex component 6B)
- CFLAR (CASP8 and FADD like apoptosis regulator)
- AGPAT1 (1-acylglycerol-3-phosphate O-acyltransferase 1)
- KCNJ5 (potassium inwardly rectifying channel subfamily J member 5)
- RHOV (ras homolog family member V)
- ASPH (aspartate beta-hydroxylase)
- ST6GAL1 (ST6 beta-galactoside alpha-2,6-sialyltransferase 1)
- EXT2 (exostosin glycosyltransferase 2)
- PAIP1 (poly(A) binding protein interacting protein 1)
- CREBBP (CREB binding lysine acetyltransferase)
- ASAP3 (ArfGAP with SH3 domain, ankyrin repeat and PH domain 3)
- RAI14 (retinoic acid induced 14)
- ADGRB3 (adhesion G protein-coupled receptor B3)
